Organism: Homo sapiens
Source: Enrichr library LINCS L1000 Chem Pert
Set type: genes differentially expressed after treatment with a drug or compound
Resource: https://clue.io/

Up-regulated or higher (69):
ABCF2 ACAA2 ADAM17 ADGRE5 AKAP13 AP1M2 ARHGAP25 ASRGL1 ATP2A3 ATP6V0A4 ATP6V1E1 B4GALT1 BBS4 BCR BPESC1 CA11 CALCB CAMK2B CASP1 CCHCR1 CCL19 CCNB1 CCNH CEP135 CERS4
CNOT6 COPZ1 CR2 CREB1 CRIPT CRLF1 CROCC DICER1 EAF2 EID1 ERLIN1 GLO1 GNAS GULP1 HEBP1 HFE HLF HLTF IGF2R IGFALS IGHM IL13RA1 IL6 ILF2 ILK
ITGA4 ITGA5 ITGA6 KIRREL1 KNL1 LHX2 LINC01565 MBNL1 MMP1 NOLC1 OTOF OXCT1 PEG3 PKLR SH3BP5 SLC27A3 SOX11 TM4SF1 UMPS

Down-regulated or lower (137):
AAK1, ABCA1, ACO2, ACOX1, ACTB, ADAMTS7, ADD3, AKAP13, ALDH18A1, ALDH3A2, ANAPC5, ANKRD12, APOE, APOOL, APRT, ARTN, ASAH1, ASF1B, ASMT, ATP2A3, ATP5MJ, AURKA, B3GALT1, BBIP1, BICD2,
BNC2, C2CD2L, CACNA1I, CACNB2, CACYBP, CAD, CALM1, CALU, CASKIN2, CCDC144A, CCDC92, CD58, CD81, CDC14A, CDK13, CDK7, CENPN, CEP76, CES3, CLN3, CLOCK, CLTC, CNOT4, DCAF11, DDX52,
DHRS12, DHX9, DIAPH2-AS1, DICER1, DMTN, DNAJC6, DNTTIP2, DPF2, DPM3, DPYD, DUSP10, DUSP3, DVL2, EIF4A1, EIF4B, EIF4EBP1, ENSA, EP300, ERAP1, ERBB2, ERC2-IT1, ERG, FERMT2, FMO2, GAR1,
GLRA2, GNAI3, GPR85, HEY1, HHEX, HTR2C, HTR3A, HUS1, IDH3A, IDH3G, IGF1R, IGFBP1, ITCH, ITIH3, KCND3, KCNK5, KIF5C, LBR, LDHC, LLPH, LPCAT4, LSM14A, LSR, MYDGF, NFIB,
NPM1, NPY, NRXN2, P2RY14, PATJ, PGGHG, PGGT1B, PGM1, PLS1, PODNL1, POU3F2, PPIB, PREPL, PRLH, PROS1, PRR5, PTGDR, PTPN13, RBCK1, RHOV, SESN1, SIGLEC8, SNHG20, SPICE1, STX1A,
TANC2, TIMELESS, TLE6, TMCO1, TMEM50A, TOX4, UBE3C, USP14, UTP25, WASF3, ZNF83, ZNF862

Set: CPC016 A549 24H-BRD-K37865504-10.0
